CRCGN015_MCF10A.TP53.M_24H:N16
Homo sapiens, Harmonizome dataset Carcinogenome Chemical Perturbation Carcinogenicity Signatures

1,2-epoxybutane 97.3 um perturbation at 24 h in MCF10A.TP53.M (Carcinogenome)

Set type: small molecule perturbation
Association: gene-small molecule perturbation associations by differential expression of gene following small molecule perturbation
Measurement: gene expression by L1000 assay

Increased expression (25):
SLC1A4, H2BC21, GET1, PKIG, GADD45A, SOX2, GARRE1, PRKCQ, TBC1D31, CFAP298, NUP133, PHKG2, PSMD10, SLC25A13, TMEM94, SPDEF, LZTFL1, CCNA1, RFNG, IGFBP3, SNCA, PTPRZ1, DHX35, PECR, PHF2

Decreased expression (19):
DCK, DNAJA3, STUB1, POLR3K, DECR2, UNKL, SNRNP25, PAM16, TSR3, DNAJB14, PIK3R4, CRBN, CD320, CASP8AP2, GSTT2B, ZNF263, OGFRL1, ZMYM2, RHOT2
